3d PPL
Rattus norvegicus, Enrichr library TG GATES 2020

Set type: genes differentially expressed in rat or human cells and tissues after a compound
Resource: https://toxico.nibiohn.go.jp/english/

Genes (69):
Abcg5 Pcsk5 Cyp4f17 RBM12B1 Arih2 Ggct Mcm6 Inhba Alox15 Tsku Als2cl Pklr Ndufaf7 Tnfrsf9 Macir Dnajb9 Cib2 Fzd1 Enpp5 Olr59 Scpep1 Mafb Tmem86a Gsta3 Cyp39a1
Chac1 Cxcl13 Alas2 Cenpq Dynlt3 Id2 Ppp2r1b LOC102556249 Ephx1 Csrp1 Cobl Slc13a3 Rapgef4 Pafah1b1 Rragd Cyp1a2 Cyp3a9 Cdkn1a Mturn Lox Mmd2 Bbs2 G6pc2 Hspa4 Rtn4
Ctps2 Cwf19l2 Abcg8 Slc17a3 Tlk1 Atp2c1 Acot4 Rsad2 Nqo1 Cyfip2 Pik3r1 Akr7a3 Slc6a6 Cryl1 Nat8 Dusp1 Hsph1 Cyp1a1 Jarid2
